Organism: Homo sapiens
Source: Harmonizome dataset LINCS L1000 CMAP Signatures of Differentially Expressed Genes for Small Molecules
Set type: small molecule perturbation
Association: gene-small molecule associations by differential expression of gene following small molecule perturbation
Measurement: gene expression by L1000 assay

Increased expression (78):
- PRSS23 (serine protease 23)
- AGR2 (anterior gradient 2, protein disulphide isomerase family member)
- GPX4 (glutathione peroxidase 4)
- EPHX1 (epoxide hydrolase 1)
- MAGED1 (MAGE family member D1)
- IGFBP7 (insulin like growth factor binding protein 7)
- CALCOCO1 (calcium binding and coiled-coil domain 1)
- CD200 (CD200 molecule)
- SH3YL1 (SH3 and SYLF domain containing 1)
- THBS1 (thrombospondin 1)
- PEG10 (paternally expressed 10)
- SSBP2 (single stranded DNA binding protein 2)
- ABCC3 (ATP binding cassette subfamily C member 3)
- STAT3 (signal transducer and activator of transcription 3)
- PDGFD (platelet derived growth factor D)
- TIMP3 (TIMP metallopeptidase inhibitor 3)
- CTSH (cathepsin H)
- DUSP4 (dual specificity phosphatase 4)
- PTGS2 (prostaglandin-endoperoxide synthase 2)
- TSPAN4 (tetraspanin 4)
- HMGA2 (high mobility group AT-hook 2)
- CRIM1 (cysteine rich transmembrane BMP regulator 1)
- UGCG (UDP-glucose ceramide glucosyltransferase)
- ZSCAN18 (zinc finger and SCAN domain containing 18)
- DICER1 (dicer 1, ribonuclease III)
- N4BP2L2 (NEDD4 binding protein 2 like 2)
- PLAAT3 (phospholipase A and acyltransferase 3)
- TM4SF1 (transmembrane 4 L six family member 1)
- H2BC5 (H2B clustered histone 5)
- RECK (reversion inducing cysteine rich protein with kazal motifs)
- PEG3 (paternally expressed 3)
- KAT6B (lysine acetyltransferase 6B)
- GADD45B (growth arrest and DNA damage inducible beta)
- FST (follistatin)
- LOC100272216
- AHNAK2 (AHNAK nucleoprotein 2)
- DKK1 (dickkopf Wnt signaling pathway inhibitor 1)
- LEPR (leptin receptor)
- CCND1 (cyclin D1)
- FLRT2 (fibronectin leucine rich transmembrane protein 2)
- METRN (meteorin, glial cell differentiation regulator)
- MAN1C1 (mannosidase alpha class 1C member 1)
- P4HTM (prolyl 4-hydroxylase, transmembrane)
- CDKN1B (cyclin dependent kinase inhibitor 1B)
- SPRY1 (sprouty RTK signaling antagonist 1)
- RGL1 (ral guanine nucleotide dissociation stimulator like 1)
- CLIC5 (CLIC family member 5)
- PRKAR2B (protein kinase cAMP-dependent type II regulatory subunit beta)
- PTCH1 (patched 1)
- ALDH5A1 (aldehyde dehydrogenase 5 family member A1)
- KRT19 (keratin 19)
- LAMC1 (laminin subunit gamma 1)
- KCNE4 (potassium voltage-gated channel subfamily E regulatory subunit 4)
- EFEMP1 (EGF-like fibulin extracellular matrix protein 1)
- DAB2 (DAB adaptor protein 2)
- DEPTOR (DEP domain containing MTOR interacting protein)
- TXNIP (thioredoxin interacting protein)
- FEZ2 (fasciculation and elongation protein zeta 2)
- COMP (cartilage oligomeric matrix protein)
- KRT18 (keratin 18)
- ENPP2 (ectonucleotide pyrophosphatase/phosphodiesterase 2)
- ZNF91 (zinc finger protein 91)
- MACROH2A1 (macroH2A.1 histone)
- TNFRSF21 (TNF receptor superfamily member 21)
- TNS3 (tensin 3)
- NET1 (neuroepithelial cell transforming 1)
- PILRB (paired immunoglobin like type 2 receptor beta)
- CCN2 (cellular communication network factor 2)
- DSP (desmoplakin)
- IRS2 (insulin receptor substrate 2)
- RBKS (ribokinase)
- EMP1 (epithelial membrane protein 1)
- H2AC6 (H2A clustered histone 6)
- TRAPPC6A (trafficking protein particle complex subunit 6A)
- DOCK9 (dedicator of cytokinesis 9)
- AMOTL2 (angiomotin like 2)
- TRA2A (transformer 2 alpha homolog)
- GPX1 (glutathione peroxidase 1)

Decreased expression (55):
- 1060P11.3
- ABCC5 (ATP binding cassette subfamily C member 5)
- ALDOC (aldolase, fructose-bisphosphate C)
- AQP9 (aquaporin 9)
- ASCL1 (achaete-scute family bHLH transcription factor 1)
- BEX1 (brain expressed X-linked 1)
- BNIP3 (BCL2 interacting protein 3)
- CA12 (carbonic anhydrase 12)
- CA2 (carbonic anhydrase 2)
- CHN1 (chimerin 1)
- COTL1 (coactosin like F-actin binding protein 1)
- CSRP2 (cysteine and glycine rich protein 2)
- CSTA (cystatin A)
- CXADR (CXADR cell adhesion molecule)
- DDIT4 (DNA damage inducible transcript 4)
- FADS1 (fatty acid desaturase 1)
- GNAL (G protein subunit alpha L)
- HBB (hemoglobin subunit beta)
- HSPA14 (heat shock protein family A (Hsp70) member 14)
- HSPA6 (heat shock protein family A (Hsp70) member 6)
- HSPB8 (heat shock protein family B (small) member 8)
- IFRD1 (interferon related developmental regulator 1)
- IGHD (immunoglobulin heavy constant delta)
- IL1R2 (interleukin 1 receptor type 2)
- INSIG1 (insulin induced gene 1)
- ITPR1 (inositol 1,4,5-trisphosphate receptor type 1)
- JUN (Jun proto-oncogene, AP-1 transcription factor subunit)
- KDM3A (lysine demethylase 3A)
- KLF4 (KLF transcription factor 4)
- KRT15 (keratin 15)
- KRT6B (keratin 6B)
- LTF (lactotransferrin)
- MAN1A1 (mannosidase alpha class 1A member 1)
- MAPKAPK3 (MAPK activated protein kinase 3)
- MLLT11 (MLLT11 transcription factor 7 cofactor)
- MSX1 (msh homeobox 1)
- MYBL2 (MYB proto-oncogene like 2)
- NRIP3 (nuclear receptor interacting protein 3)
- NTRK2 (neurotrophic receptor tyrosine kinase 2)
- PBK (PDZ binding kinase)
- PLOD2 (procollagen-lysine,2-oxoglutarate 5-dioxygenase 2)
- PTN (pleiotrophin)
- PTPRK (protein tyrosine phosphatase receptor type K)
- RGS2 (regulator of G protein signaling 2)
- SCARB1 (scavenger receptor class B member 1)
- SCD (stearoyl-CoA desaturase)
- SERPINB3 (serpin family B member 3)
- SFN (stratifin)
- SPRR1A (small proline rich protein 1A)
- TFRC (transferrin receptor)
- TMEM158 (transmembrane protein 158)
- TNFAIP6 (TNF alpha induced protein 6)
- TPBG (trophoblast glycoprotein)
- UCHL1 (ubiquitin C-terminal hydrolase L1)
- WFDC2 (WAP four-disulfide core domain 2)

Gene set: BRD-A79768653_sirolimus_PC3_24_h_0.04_um
